# GCM2

Organism: Homo sapiens
Source: Harmonizome dataset CM4AI KOLF21J CRISPRi Gene Perturbation Atlas
Set type: gene perturbation
Association: gene-gene perturbation associations by differential expression of gene A following perturbation of gene B
Measurement: gene expression by RNA-seq

Increased expression (224):
FPR3, SIRPB2, OR10A3, SLC16A6, OLIG3, XCL1, TCAF2, TRPV6, ADAMTSL5, ABCG5, TM4SF20, PRODH2, CRB1, SLC22A10, SRPX2, XPNPEP2, SELPLG, DNAJC5B, SLC5A7, FGD2, SLC46A3, SPAM1, C3orf22, PCDH8, RXRG,
SGCG, TPRX1, KRTAP4-9, METTL21C, PODN, WNK4, VPREB3, PASD1, ABCA4, NMUR1, THSD1, CD68, OCSTAMP, TMEM121, RFX6, MUC20, FAM216B, IL2RA, CORO6, PRDM12, NRGN, ARL5C, SPMIP7, OTOA, CAPN9,
MGAM, ADGRG7, CXCL13, STMN4, C9orf43, RSPH4A, ANO3, ELFN2, SPATS1, ALPG, TEX53, LITAFD, PRRT1B, PEAK3, CPHXL, INSYN2B, VXN, FLACC1, CBLIF, OR1C1, IMPG1, MYOC, MIA, PDE1B, IL5,
SCRT2, CD79A, CKM, DAO, NXPE1, SPDYE17, CCR8, PABPC1, SMTNL1, UGT2B7, GPR85, GPR83, FGFBP1, IL1RN, SAA4, UTS2, CNTFR, VIT, IL17B, TREH, GSTT2B, CSTA, LY96, MEPE, RGS8,
LCT, PLSCR5, TMEM132E, LGALS12, OR52L1, IGIP, ITGBL1, HLA-G, LMOD3, ERMN, RORC, PTPN20, PCDHA11, AKNAD1, CDH10, PCDHGA2, PLET1, SLC52A1, CALHM3, SCML4, SMIM23, PPP1R14C, UNCX, GLOD5, CXCR5,
HHATL, AQP6, THTPA, KLHL6, GPR149, CLNK, LY6G6C, GLT6D1, RERGL, MAMLD1, MAPK8IP2, RAD9B, SYTL4, TRHR, CLCNKB, PTPN7, TMPRSS12, CALML6, TMPRSS15, ZPLD1, SHISA3, LRRC26, DRC1, SEZ6L, DENND2D,
FBXO39, FZD1, ALOX15B, PPP1R27, WNT4, CLEC18B, PRSS54, OR1B1, VTCN1, FAM25C, TRIL, HSD17B1, NLRX1, RASGRP4, FKBP1B, ABHD6, FAM133B, LRRC8C, CEP89, UCHL1, HNRNPUL2, NTMT2, TEX46, DKK2, LHX1,
PPEF1, C1R, HSBP1L1, DCC, FYRD1, MT1M, UNK, POLR2B, AMER1, TIGD3, RSPH6A, LTBP2, IFI6, FADS6, ITPRIPL1, IFT43, ZNRD2, CDK18, INSL6, FBXW7, MGAT1, CEBPB, CTSA, NDUFAF7, SWT1,
CDKL1, MCCC2, SCP2, PHF1, WDR86, ZNF417, ZNF365, ARHGAP9, CITED4, FXN, LIX1L, FHIP2B, TANGO6, BASP1, ZNF587B, PLSCR4, GFM2, TZMP1, SIK2, PEMT, TIMM17B, ALDH3A2, NEDD9, RBL2

Decreased expression (99):
ARSD, CCDC62, TRAF1, ALKAL1, TTLL2, F2, SLC7A9, OXT, RSPH1, ARHGEF25, RASGRF1, NELL1, TMEM45B, LCP2, POU3F2, PTGER1, PCDH12, CARD9, GOLGA8H, BHLHA15, SAPCD1, LY6H, C1QTNF7, PLA2G2A, DRC5,
ABCC9, AOAH, UCP3, ITGA11, KLK14, TMEM268, C16orf89, IMMP1L, PRP4K, ACCS, XPNPEP3, ANKAR, TRPC4, CTNNA1, RFX5, PLSCR3, TNKS, ZNF576, FCGRT, ZNF569, EXOC8, SYCE1L, TYMP, SERPING1, ASTN1,
ADAM11, PKD1L3, ABCA1, CERCAM, ASIC1, RABEPK, LIPI, SLA2, CA4, ZNF524, HAPLN1, RWDD2B, IGHMBP2, UNC5A, C19orf84, HSPA4, ERCC5, CCDC175, CLIP1, HTATIP2, MAP3K14, RAB40C, ADSL, SEMA3E, BTN3A2,
TMEM198, AGA, NHLH2, TRIM38, CDH15, CD99, OBSCN, MIER3, ZC3H7A, SPDYA, ZNF202, CTNNAL1, CPD, RGS3, CKMT2, ZNF792, XYLT2, ZNF253, ZNF326, OCIAD2, ARF6, NSUN3, DCTN1, NBEA
